Organism: Mus musculus
Source: Enrichr library Drug Perturbations from GEO
Set type: genes differentially expressed after treatment with a drug or compound
Resource: http://www.ncbi.nlm.nih.gov/geo/

Up-regulated or higher (307):
0610039H22Rik, 0610040B10Rik, 1110020A21Rik, 1700018B24Rik, 1700018L02Rik, 1700028E10Rik, 1700066C05Rik, 1810008I18Rik, 1810062O18Rik, 2010107C10Rik, 2200002D01Rik, 2310007H11Rik, 2410006F04Rik, 2900027M19Rik, 3110005L24Rik, 4833422M21Rik, 4930488L21Rik, 4930535E02Rik, 4930581F22Rik, 5830409B07Rik, 6030499A19RIK, A630031M23Rik, A730063M14Rik, A730081D07Rik, Abca8a,
Abcb4, Acaa1a, Acaa1b, Acnat1, Acnat2, Acot1, Acot3, Acot4, Adamts4, Adcy8, Adgrf1, Agmo, AI987944, Airim, Akr1b7, Alkbh2, Angptl8, Anks4b, Ano2, Aoc1, Aph1a, Arg2, Arhgef19, B330016D10Rik, BC021614,
BC048546, BC089491, BC100530, Bcl9l, Bpifb6, Brca1, C1rl, C330020G15Rik, Ca3, Cpb2, Cbr1, Ccdc141, Ccn2, Ccnb1ip1, Ccr3, Cd9, Cda, Cdc7, Cdkn1a, Chka, Chst5, Cish, Clec7a, Comp, Comt,
Cox10, Cradd, Crhr2, Crygn, Csad, Csta1, Ctxn3, Cux2, Cwh43, Cyp2b13, Cyp2c38, Cyp4a10, Cyp4a14, Cyp4a31, Cyp4f14, Cyp4f18, D130043K22Rik, D230040A04Rik, D430006K04, D630023F18Rik, Dct, Ddias, Ddx23, Cr2, Dio3,
Dlx1, Dnaaf11, Dnajb8, Dnmt3b, Duox2, Dusp6, Dydc2, Dynlt4, Ect2, Eif4ebp2, Elovl4, Enho, Evx2, Fam186b, Fam229a, Fam72a, Ffar2, Flvcr2, Fmo2, Fmo3, Fnd3c2, Foxp2, Frat1, Frrs1, Fscn3,
G0s2, Gabrp, Gapdh, Gdf15, Gm15247x, Gm15545, Gm1604a, Gm2381, GM5085, Gm5589, Gm5797, Gm8883, Gpc1, Grid1, Grk4, Gstt3, Gtpbp4, H1f2, H1f5, H4c9, Hacl1, Hmga2, Hnf4aos, Hoxc10, Hrnr,
Hspb1, Hykk, Igf1os, Il1rn, Il36a, Ildr2, Inhbe, Jsrp1, Kcnh4, Klf17, Klra9, Kntc1, Krtap5-1, Krtap5-4, Krtap7-1, Kyat1, Lad1, Lhpp, Lhx6, Lnx2, LOC100502592, Lpar5, Lrat, Lrit1, Lrit2,
Lrrc7, Lrrc8e, Macc1, Mei1, Mfsd2a, Mid1, Mid1ip1, Mmp14, Morn3, Mrps17, Mt2, Muc6, Myf6, Myom1, Myom2, Naaladl2, Naif1, Nanos1, Ncmap, Nek2, Nipal1, Nlrp12, Nlrp2, Notumos, Nr1i3,
Nrxn3, Ntf5, Odf4, Ola1, Olfm3, Onecut2, Or11g25, Or11i1, Or2at1, Or4p23, Or51g2, Or51v14, Or56b2, Or5a1, Or5a3, Or5w11, Or5w20, Or6c74, Or6n2, Or6z1, Or8d1b, Orm1, Orm2, Parvb, Pcdhb21,
Pcyt1b, Peg12, Pex11a, Pierce1, Pigr, Pla2g4c, Plch1, Pmch, Pnliprp2, Pop1, Pou6f2, Ppp1r14c, Ppp1r14d, Ppp1r36, Prelid2, Prkg2, Prl3b1, Prlr, Ptpru, Rad51b, Rdh7, Riiad1, Rimklb, Rlbp1, Rnf186,
Ryr2, Saa3, Scd3, Scn3b, Scrt2, Sdr9c7, Setd4, Sfmbt2, Sfxn2, Slc16a5, Slc17a1, Slc17a3, Slc17a4, Slc17a6, Slc17a8, Slc5a9, Slc9a3, Slitrk3, Smim18, Socs2, Sox19, Spc25, Speer4d, Stfa3, Stpg4,
Sult1d1, Sult2a7, Sult5a1, Sypl1, Syt6, Tafa1, Terc, Tex12, Tgm1, Tifa, Tmem184b, Tmem221, Tmem63c, Tmie, Tmsb15l, Tnfsf13b, Trav5-4, Trim24, Trpm6, Trpv6, Ubxn1, Unc79, Utp14a, Vmn1r201, Wdr17,
Xpnpep2, Zfp292, Zfp473, Zfp580, Zfp60, Zswim9, Zyg11a

Down-regulated or lower (293):
1700101C01Rik 2810032G03Rik 3021401N23Rik 4633401B06Rik 4932439E07Rik 5031425E22Rik 5830400J07Rik 6330407A03Rik 6820402I19Rik 9530053J19Rik 9830163H01Rik Acvr1b Adam21 Adamdec1 Adgrl3 Adh7 Adipoq Aldh1a3 Aldh3b3 Ankrd37 Aoc3 Apbb1ip Aph1c Apol9a Aqp7
Arhgap15 Arhgef16 Arrdc2 Art3 Asic5 Asns Atp13a4 Atp4a Atp8b5 B230217O12Rik Bex4 Bmf C230075M21RIK C230094B09Rik C230096K16Rik C2cd5 Capn8 Cav1 Ccl11 Ccl19 Cd209b Cd209f Cd276 Cd69 Cdhr2
Cdkl1 Cdon Cebpd Cenpe Ces2b Ces2c Cfd Cfl2 Chac1 Chsy1 Ciart Cip2a Clcnka Clec10a Clxn Cma2 Cntnap1 Col1a1 Col26a1 Col27a1 Col3a1 Col5a2 Colgalt2 Coq10b Cphx1
Cpne2 Cpsf4l Crybb3 Crym Cyp51 D130095D21Rik D230038C21 D930017J03Rik Dach1 Derl3 Dhcr7 Dhh Dio1 Dkk2 Dnah5 Dntt Dusp4 Dync2li1 E130009G09RIK E130120C16Rik E130314M14Rik E330013P08Rik E330037G11Rik Ebf2 Ecrg4
Egr2 Esm1 Etnk2 F13a1 Fabp5 Fads3 Fam81a Fhit Fhl2 Fmn1 Fndc1 Foxc2 Foxo3 Frzb Fut7 Fyb1 Gadd45g Gale Gbp7 Gbp9 Gfi1 Gimap3 Ginm1 Gipc2 Glod5
Gm10030 Gm3604 Gm7104 Gmds Gna14 Gnat2 Gp1ba Gpam Gpcpd1 Gpr137c Gpr18 Grhl1 Grm8 Gsn Gtsf1l Hamp2 Hebp2 Hmcn1 Hmgcs1 Hpdl Hsd3b5 Hspa1a Htra4 Ifrd1 Ighm
Iigp1 Ikzf2 Il10rb Insig1 Irf7 Itgb7 Itm2a Kbtbd11 Kcnk1 Khdc3 Kmt2d Lgals3bp Lpar1 Lpin1 Lpin2 Lrrtm3 Lrtm1 Lysmd2 Mafb Maff Manf Map3k8 Marco Mbd1 Mcm6
Mctp2 Mmd2 Mogat2 Mospd2 Moxd1 Mpeg1 Mpst Mpv17l Ms4a6b Ms4a6c Mthfd2 Mug7-ps Mup6 Mx1 Myo16 Myo7b Narf Nat8 Nat8f5 Nck2 Nckap5 Nedd4l Neil3 Nenf Nip7
Nkain3 Npb Nrp2 Nsdhl Nsl1 Oas1f Oasl2 Or1e1f Pabir2 Pask Pcsk4 Pdxk Per3 Pfkfb4 Pgm1 Phlda1 Plau Plekhs1 Plin1 Pls1 Pms2 Rbp7 Popdc3 Ppp1r3g Ppp1r9a
Prnp Ptpn22 Pwwp4b Rad51ap1 Rhebl1 Rhox5 Rhox9 Rnase2a Rnf225 Rpl11 Rps6ka5 Rragb Sdf2l1 Sdk1 Serpina7 Serpina9 Serpine2 Sgk1 Spp1 Shcbp1 Siglec1 Slamf1 Slc10a6 Slc17a9 Slc22a7
Slc23a3 Slc25a25 Slc26a4 Slc2a4 Slc43a2 Slc6a15 Smoc2 Snhg3 Snhg5 Snhg8 Snora69 Sostdc1 Spata6 Sqle Stim2 Stk26 Syne4 Tbx6 Tcim Thrsp Tiam2 Tm6sf1 Tmed3 Tmem87a Tnfrsf13c
Trav3-3 Trbv1 Treh Ttc16 Ube2t Ugt2b5 Unk Usp2 Vipr2 Vit Wdr86 Wee1 Wwtr1 Xlr3c Ydjc Zfp14 Zfp874a Zfp979

Gene list: TRICHLOROETHYLENE 6575 mouse GSE24278 sample 3323
Study: GSE24278
